Organism: Homo sapiens
Source: Enrichr library Sciplex Drug Perturbation Signatures 2025
Set type: genes differentially expressed after treatment with a drug or compound
Resource: https://jaspar.elixir.no/

Up-regulated or higher (498):
ABHD12, ABHD3, ABL1, ABTB3, ACACA, ACBD6, ACOT9, ACSS2, ADAM9, ADGRV1, ADNP, AFF1, AHCYL1, AKAP13, AKR1C1, ALDH1A1, ALG3, ALG5, ALPK1, ANKRD11, ANKRD33B, ANKS1A, ANKS1B, ANLN, ANXA1,
ANXA4, ANXA7, ANXA8L1, ARB2A, ARFGEF3, ARHGAP18, ARHGAP24, ARID1B, ARIH2, ARL15, ASL, ASPM, ASXL1, ASXL2, ATAD2B, ATF7IP, ATP6V1A, ATRN, ATXN10, AUP1, AVEN, BBX, BICDL1, BIRC5, BPTF,
BRIP1, BRWD1, BSG, BTBD10, C1QBP, C5, CALR, CAMK2D, CAMKMT, CANX, CAPN2, CARMIL1, CASTOR2, CAVIN1, CBL, CBX1, CCDC14, CCNY, CD81, CDK5RAP2, CDKAL1, CEACAM5, CELF1, CEP290, CEP350,
CEP55, CHCHD3, CHD3, CHML, CHORDC1, CLSTN1, CLTA, CLTC, CMIP, CMTM4, CNOT1, CNOT2, CNTN1, COASY, COL26A1, COMMD4, CP, CPSF1, CRLF3, CSNK2A2, CST1, CTNND1, CUEDC1, CUX1, CXXC1,
CYP4F3, CYTH3, DAPK1, DAPK3, DBF4B, DCAF1, DCAF7, DCBLD1, DCLK2, DENND1B, DENND4C, DESI2, DHCR24, DHCR7, DIAPH3, DICER1, DIP2B, DIS3L, DLG1, DLG5, DMXL2, DNA2, DNAAF9, DNAJC1, DOCK1,
DPP8, DSG2, DST, DSTN, DYNC1LI2, EFTUD2, EGLN1, EIF2AK2, ELK4, ENAH, EPB41L4A, EPS8L2, ERBB2, ERC2, ERGIC2, EVPL, EXO1, EXOC4, EXOC6B, FADS2, FAM120A, FAM168A, FAM193B, FAM222B, FAT1,
FBXO11, FBXO17, FBXO34, FBXW7, FCHSD2, FER, FGD6, FGFR1, FKBP15, FLNB, FLYWCH1, FTL, FTO, G6PC3, GAB2, GALNT2, GAPDH, GCLC, GCLM, GCNT2, GDAP1, GINM1, GLIS3, GLS2, GNA13,
GNB1, GNPDA1, GOLM2, GPC6, GPRIN3, GPSM2, GPX2, GTF3C3, GULP1, GYS1, HACD3, HADHB, HECTD4, HECW1, HELLS, HERC4, HJURP, HLCS, HMMR, HNF1B, HNRNPD, HNRNPUL1, HP1BP3, HSP90AA1, IGF1R,
IGF2BP3, IGSF11, IL6ST, INAVA, ITGB1, ITPR2, ITSN1, JAK1, JMJD1C, JUP, KAT6A, KATNIP, KIAA1671, KIF14, KIF21A, KLHL5, KPNA2, KRT8, KTN1, LARP4, LASP1, LATS2, LCORL, LDAH, LGMN,
LGR4, LHFPL2, LLGL2, LMAN2, LMTK2, LPCAT3, LRP11, LRP6, MACF1, MAGED1, MAN1A2, MAP3K1, MAP3K20, MAP3K8, MAP3K9, MAP4, MAP7, MARK3, MBD5, MBNL1, MBOAT2, MBTD1, MED13, MED14, MEIS2,
METAP1D, METAP2, MGST1, MIA3, MIB1, MICU1, MKI67, MLLT3, MMAB, MON1B, MOSMO, MPRIP, MSI2, MTCL1, MUSK, MVP, MYCBP2, MYO10, MYO1D, MYO5C, NAA25, NBAS, NCAPD2, NCAPG2, NCOA6,
NDUFAB1, NEDD4L, NEIL3, NF1, NFATC2IP, NFE2L2, NFIB, NHSL1, NPEPPS, NPTN, NQO1, NRCAM, NRDE2, NRF1, NRP1, NSD1, NSMCE2, NT5C2, NUDT19, NUSAP1, NXN, ORC5, OSMR, PACS1, PARD3,
PARD6B, PBRM1, PCDH9, PCSK6, PDE3A, PDPR, PDS5A, PDSS1, PDZD8, PHACTR4, PHF20, PHF8, PIK3C2A, PIP4K2A, PIR, PITX1, PLCB1, PLCH1, PLS3, POLR1D, POLR2E, PPIB, PPP1R13B, PPP2R2D, PPP2R3C,
PPP6R3, PRIM2, PRKAA1, PRKACB, PRKAR2A, PROC, PRR11, PSMC4, PSMD14, PSPH, PTGR1, PTP4A2, PTPN14, PTPRJ, PYGB, R3HDM1, RAB10, RAB40C, RABGAP1L, RAD17, RAPGEF2, RARB, RASA2, RB1CC1, RBM17,
RBM39, RBM4B, RBMX, RBPJ, RC3H2, RICTOR, RIOK1, RNASE3, RNF213, RNF217, RPL10A, RPL13A, RPL3, RPL38, RPLP1, RPLP2, RPS12, RPS6KB1, RPS6KC1, RRP1B, RSRC1, RTF2, RTN3, RTN4RL2, RYBP,
RYK, S100A10, S100A4, S100A6, S100PBP, SAMD11, SCD, SCGB2B2, SDC1, SDK1, SEC11A, SEMA3A, SEMA3C, SENP1, SETD2, SF3B3, SFXN1, SGK3, SGMS1, SH3PXD2A, SHLD2, SKAP2, SLC22A23, SLC25A10, SLC25A13,
SLC25A43, SLC35F5, SLC4A1AP, SLC6A6, SLC7A11, SLC7A5, SLF2, SMG5, SMIM14, SNX7, SOS1, SPATS2, SPATS2L, SPIRE1, SPPL3, SREBF2, SRGAP1, SSH2, STAU2, SWAP70, SYNE2, SYNGR2, SYNRG, SYT1, TACC2,
TALDO1, TARS2, TBC1D2B, TBC1D5, TBK1, TBL1X, TCF20, TCF7L2, TEAD1, TECPR1, TFCP2, THSD7A, TIMELESS, TJP1, TLN1, TM4SF20, TMEM135, TMEM164, TMEM44, TMEM65, TMOD3, TMPO, TMTC3, TNFAIP1, TNFRSF10C,
TNFRSF1A, TNS3, TPD52L1, TPI1, TRAM1, TRIO, TRPC4AP, TSC22D1, TSPAN4, TSPO, TTC3, TTC7A, TTLL10, TUBD1, TULP3, TXN2, TXNRD1, UBAP1, UBAP2, UBE2L3, UBE2R2, UBR5, UBTF, UGDH, UIMC1,
UNKL, USP3, USP9X, UTRN, VAV2, VEZT, VOPP1, VPS29, VTI1A, VWA8, WASF2, WDFY3, WDR62, WNK1, WNT7B, WWTR1, XRRA1, YY1, ZC3H14, ZFHX3, ZNF43, ZNF567, ZNF609

Down-regulated or lower (500):
AARS1, ABCB7, ABCC1, ABCC3, ABCC4, ABR, ABTB2, ACBD3, ACSL3, ADAM17, ADGRG6, AFAP1, AGR2, AK1, AKAP12, AKR1C2, AKT3, ALDH2, ALDH3A1, ALDH3A2, ANKRD26, ANTXR1, ANXA2, AP2B1, APLP2,
APOO, APTX, ARFGAP3, ARFGEF2, ARHGAP26, ARHGAP32, ARHGAP35, ARHGDIA, ARHGEF28, ARIH1, ARL8B, ARPC2, ASAP2, ASCC1, ATE1, ATP11A, ATP2A2, ATP5MC3, ATP6V1D, ATXN1, ATXN3, AUTS2, AVL9, AXL, B4GALT1,
BABAM2, BFAR, BICC1, BIRC6, BLTP2, BMPR2, BRAF, BRD7, CACNA1D, CACNA2D1, CACNG8, CALD1, CALU, CAPNS1, CATSPERB, CCAR1, CCDC91, CCT3, CD109, CD44, CD46, CD55, CDC42BPB, CDK8, CEACAM6,
CEMIP, CEP170, CERS6, CKAP4, CLDN2, CLIP2, CNKSR3, CNTLN, CNTNAP3B, COA7, COMMD10, COX5A, CPLX2, CSE1L, CSGALNACT1, CSNK1A1, CSNK1D, CTBP2, CTSB, CTSL, CYB5B, CYSTM1, DCBLD2, DDX56, DENND4A,
DGKD, DHX32, DHX57, DHX9, DIAPH1, DOCK9, DTD1, E2F3, ECPAS, EDF1, EEIG1, EFNA5, EHBP1, EHMT1, EIF3E, EIF5AL1, ELL2, ELMO1, EML2, EML4, EPAS1, EPN2, EPS8, ERBIN, ERGIC1,
ERMP1, ETF1, EVA1C, EXOC2, EZR, FAF2, FAM107B, FAM177A1, FAR1, FBXL17, FBXO22, FBXO42, FCGBP, FLVCR1, FMNL2, FN1, FNDC3A, FNDC3B, FOSL1, FOXP1, FSTL4, FTH1, FTSJ3, FYCO1, G3BP2,
GALNT15, GCC2, GDI2, GFM1, GGNBP2, GIGYF2, GMDS, GNB5, GOLGA4, GOLM1, GOLPH3, GPCPD1, GPS2, GRAMD1B, GRID1, GSR, GTF2I, GTF2IRD1, HCFC1, HDAC8, HDGFL3, HKDC1, HM13, HNRNPC, HPCAL1,
HSP90AB1, HSP90B1, HSPA5, HSPA9, IARS1, IBTK, IGFBP3, IGFBP4, IL13RA1, INO80, IPO9, ITCH, ITGA3, ITGB5, ITSN2, JARID2, JPT1, KAT6B, KCMF1, KDM5B, KHDRBS1, KIF13A, KIF13B, KIF3C, KLF5,
KNL1, KNTC1, KRT18, KRT7, KRT81, KYNU, LAMA5, LAMB1, LANCL1, LARP1, LARP4B, LDHA, LIMCH1, LIMD1, LNX1, LOC102724023, LPGAT1, LPP, LRBA, LRP10, LRP8, LTN1, MACROH2A1, MAP1B, MAP3K14,
MAP4K4, MBNL2, MBOAT7, MCU, MECP2, MED13L, MIER1, MKLN1, MPG, MRPL13, MTDH, MTFR1, MTHFD1L, MTMR3, MUC5AC, MUC5B, MYADM, MYO1E, MYO9A, N4BP2L2, NAP1L1, NCAPG, NCKAP1, NCOA2, NCOA3,
NCOA7, NCOR2, NEDD4, NEK1, NEMF, NEO1, NETO2, NFIA, NGLY1, NHS, NINL, NKTR, NLN, NOM1, NOP58, NOSTRIN, NOVA1, NPAS2, NPM1, NR1D2, NR3C1, NR5A2, NRG1, NSD2, NUCKS1,
NUDC, NUP160, OPA3, OSBPL1A, P4HA1, P4HB, PAK4, PAPPA, PAPSS2, PCDHB16, PCM1, PDE10A, PDE1C, PDE4D, PDE7B, PDIA4, PDIA6, PDLIM5, PFN1, PGK1, PGM2L1, PHF21A, PHIP, PHKB, PICALM,
PIGF, PIKFYVE, PITPNA, PKM, PLA2G4A, PLAUR, PLCB4, PLEC, PLIN4, PMEPA1, PMS1, POLK, PPARG, PPM1D, PPP1CA, PPP1CB, PPP1R12B, PPP1R21, PPP1R9A, PRDX1, PRG2, PRKAR1B, PRKCA, PRKCE, PRKD3,
PRPF40A, PRTG, PSD3, PTBP1, PTBP3, PTER, PTGS2, PTPRA, PUM1, RAB1A, RAB7A, RABEP1, RAI1, RALGAPA2, RANBP17, RAP1B, RAPGEF1, RAPH1, RASAL2, RBFOX3, RCOR1, RFX3, RFX7, RHOA, RHPN2,
RIN2, RIOK3, RNASE1, RNF111, RNF145, RNF19A, RNF34, RNF38, RNF43, RPAP2, RPL15, RPL18, RPL28, RPL29, RPL36A, RPS17, RPS5, RPS6, RRBP1, RTN4, SEC22A, SEC24D, SENP5, SERPINA2, SET,
SETD5, SETX, SEZ6L2, SF3B1, SFTPA2, SHANK2, SIDT1, SIN3A, SIPA1L3, SKIL, SLC12A2, SLC22A3, SLC23A1, SLC25A21, SLTM, SMAD2, SMARCAD1, SMG6, SMIM44, SMURF1, SNAP25, SNRPB, SNX1, SNX13, SNX25,
SOCS5, SON, SP3, SPG11, SPPL2A, SRPK1, ST6GAL2, STOX2, STRN, STT3B, STXBP5, SUCLG2, SUFU, SVIL, SYNCRIP, SYNJ2, SYT17, TAF3, TANC1, TBC1D23, TBC1D8, TCF25, TESC, TFPI, TGFBI,
TGFBR3, TGIF1, TGM2, TGOLN2, THRB, THSD4, TM4SF1, TMBIM6, TMC5, TMEM41A, TNFRSF21, TNPO3, TNRC18, TOP2B, TOR1AIP2, TPM4, TPR, TRAPPC9, TRNP1, TRPM7, TSEN2, TSPAN14, TUG1, UBA2, UBB,
UBC, UBE2E1, UBE2E2, UBE2M, UBE3C, UBL4A, UBR1, UBR4, UCHL1, URI1, USP24, USP34, USP36, USP47, UTP6, VCP, VEGFC, VIM, VPS13A, VPS13C, VPS13D, VPS53, VPS54, VRK1, WDFY2,
WDR59, WDR75, WWP1, XPO4, XPOT, XRN2, YBX3, YTHDF2, YWHAE, YWHAQ, YWHAZ, ZBTB4, ZC3H12C, ZCCHC7, ZFAND6, ZFP36L2, ZHX2, ZMPSTE24, ZNF331, ZNF652, ZNRF3, ZSWIM6, ZSWIM7, ZWILCH, ZZEF1

Gene set: A549 LAPATINIB 1ΜM 24H
